# AURKA knockdown 96h A375

Organism: Homo sapiens
Source: Enrichr library L1000 Kinase and GPCR Perturbations
Set type: genes differentially expressed after knockdown, knockout, mutation or overexpression of the named gene
Resource: https://clue.io/

Up-regulated or higher (300):
ABCD2, ACOXL, ADAM30, ADCYAP1R1, ADORA1, AKAP6, AKIRIN2-AS1, ANKRD36BP2, ANKS1B, ART1, ASIC4, ATRX, ATXN2L, AVPR1B, B3GALT1, B3GALT5, B9D2, BAIAP2L2, BMP8A, BOK, BPY2, BRME1, BTF3P11, C5AR2, CACNA1G,
CADPS, CAPN5, CBLN1, CCDC144A, CCDC82, CDX1, CDY1, CELA2B, CEP112, CERNA1, CFAP43, CHRNA4, CHRNB3, CHST8, CIB2, CLDN17, CLPS, CNR2, CNTNAP3B, CPLANE2, CRYBA1, CYLC1, DELEC1, DENND2A, DIAPH2-AS1,
DKFZP434C153, DMPK, DMWD, DNAAF8, DOC2B, DPYSL4, DRD2, DRD3, DST, DTNA, DTX3, EEF2KMT, EIF4A2, EPHB1, EPHB3, EPM2A, ERC1, ERC2-IT1, EVX1, FBXO4, FBXW10B, FCGR1A, FER1L4, FFAR3, FGF21,
FLJ11292, FLJ20712, FN3K, FOXB1, FOXL1, FSCN2, GARNL3, GATA2, GBX1, GDNF, GH2, GNAO1, GNAT1, GP6, GPATCH4, GPLD1, GPR135, GPR162, GPR173, GPR45, GPR85, GRID2, GRIK5, GRIN2B, GRM7,
GTPBP10, GUCA1A, H2AC15, H6PD, HCRT, HCRTR1, HCRTR2, HECW1, HEXA-AS1, HHLA1, HMX1, HOXD9, HRH3, HS3ST3B1, HSF4, HTR4, HYDIN, ID2, IDUA, IFNA10, IFNA5, IFNA8, IFT54, IGH, IGHG1,
IL12RB2, IL17A, IL4, IL9R, IMPG1, IRGQ, JAK3, JPH2, KCND3, KIAA1654, KIFC3, KIR2DL3, KIR2DL4, KIR2DS3, KIR2DS4, KIR3DL1, KLF8, KLHL35, KRTAP2-4, L3MBTL1, LBX1, LFNG, LINC00474, LINC00588, LOC100130741,
LOC100287483, LOC100506469, LRIT1, LRRC37BP1, LRRN2, LZTR1, MAGEB3, MAML3, MAPK4, MARK4, MC2R, MCF2L2, MGAT3, MLLT1, MLNR, MOGAT2, MORC1, MRM1, MROH9, MSH3, MTOR, MYO15A, MYO7B, NAGLU, NCR1,
NENF, NHERF4, NHLH2, NLGN3, NOVA2, NPHP1, NR2E3, NR5A1, NXPH3, OMP, OR2F1, OR2J2, OR2W1, OR7C1, OR7E24, P2RX6, P2RY4, PAPOLB, PAQR5, PAX7, PCDH11Y, PCDHB17P, PHLDB1, PLA2R1, PMS2P4,
PNLIPRP1, POMC, PPARA, PPARD, PPEF2, PPP4R4, PPY2P, PRDM9, PRKCE, PSG1, PSG4, PSG7, PTEN, PTH, RAB40A, RAB40AL, RAB9BP1, RAD21L1, RARS2, RBMY2FP, RFX3, RGS12, RGS6, RNF122, RNF17,
RPL7, RPS15, RPS19, RXFP3, SACK1E, SAMD4B, SARDH, SCAND2P, SCIN, SCN2B, SCNN1D, SERPINA1, SERPINB13, SH3BP2, SHANK2, SIX5, SLC12A6, SLC22A14, SLC25A30, SLC25A42, SLC2A4, SLC49A3, SLCO1A2, SPACA1, SPATA31F2P,
SPO11, SRCAP, STAP2, SYCP1, SYDE1, SYF2, SYT5, TAAR5, TAF7L, TAS2R1, TAS2R7, TAS2R9, TBX5, TBX6, TCF20, TCL6, TECTA, TEF, TEX12, TEX41, TLL2, TMEM94, TNFRSF13B, TNP2, TRBC2,
TRMT9B, TRPC5, TSHB, TSSK2, TTC22, USB1, VENTXP1, VHL, VN1R1, VSX1, WIZ, WNT2B, WRNIP1, WSCD2, XCR1, YWHAH-AS1, ZIC4, ZNF205-AS1, ZNF355P, ZNF358, ZNF440, ZNF446, ZNF771, ZNF821, ZNF835

Down-regulated or lower (300):
BLTP3B PSME2 RPS4X ZNF143 KIF22 NCKIPSD TRAF2 MNAT1 CDC25A CSTF1 PARPBP RPS6 LY6G5C TUSC2 GTF2A2 NFX1 ARK2N C1D SAP130 PUF60 ZBTB5 MED7 PRKAA2 GLRX3 SUZ12
TYRO3 ZCCHC4 GFRA3 POLB FANCA FEZ2 IGHMBP2 LOC100506571 LOC100131825 SMAD9 KLHL36 SEC24D TLE1 ARID3B GALT SPOUT1 RGSL1 PEX3 MOB4 THAP11 TUBGCP5 EEF1AKMT2 RPS4Y1 UCP3 RPS13
PADI4 THEM6 CXXC1 PART1 ATG13 AURKA TDP1 ADAM22 KCTD2 NRF1 JRK MBD4 SFRP5 GLE1 IFT122 MOSPD2 COIL MYG1 CD5L ZSWIM1 POLR2K RPS15A SUPT20H RPL9 GNPDA1
AOC2 GBX2 GOSR1 ENOX2 TSSK1B SEC23IP TXNDC9 USP33 MED31 WRAP53 SSNA1 USP19 AOAH SMIM8 BTD CCNT1 ACSM1 SUV39H2 WAPL GCNT2 KRT38 BTNL2 METAP2 MCRS1 CCL16
UBC CLTA NCBP1 ASB6 RPL7A NLE1 YME1L1 PPP2R1B ASAH1 TRAPPC4 RRP7A REST GTPBP8 DCLRE1B CINP CTCF MAP2K1 NUP88 FNTA NOL12 PLAA TUBA4B CTNNA3 SLC39A9 NSUN3
ALKBH1 CUL2 HEMK2 NOCT RECQL4 ARR3 FBXW2 RAB14 EXOSC7 FARSA PRRG3 CD28 ETV3 DTNB GJA8 MAP2K4 APTX PPP4R2 SBNO1 PSMB1 GMEB1 PPP2R3C DEPDC1 TTLL5 MEPE
TEFM EDRF1 MKS1 CAMK2G MARCHF7 RUVBL1 PLSCR1 TSR1 PRKN SH3TC2 TIA1 EMC8 ZNF335 CNOT8 PSPN ZC3H3 GGCX OTULINL DNM1L NUDT21 THOC5 PIK3R4 LOC100129250 SART3 AFF2
QPCTL VIM MASP2 ABHD5 TMF1 ING2 CAMSAP1 DUS2 RNF8 CRYBB3 PHF24 EPCAM KRT8P12 POP4 PRMT7 KMT2A PIGO CLASP2 KIR3DX1 ANXA7 POLDIP3 RAD51C CLTCL1 FNDC8 NSUN7
CHM CAMKK2 SLC30A3 ABCF2 APRT NUP93 HAT1 ARNT ARMC8 GET1 CHMP1A RPL41 SNTB2 NMT1 PLAGL2 ABCC9 KCNAB3 ACTB ARF4 NUP160 RPL24 PAPOLG HYAL3 RSU1 NDUFAF1
TRMO RNF38 TMCO1 ABRAXAS2 RPS24 TARBP2 HTR3B BRF2 DNAJB12 RPL27 COL19A1 GLMN RPS10 GIN1 INTS7 PSMD11 KDM4D NSD3 CFP RPS18 PIGC RNF14 NDUFB6 BRS3 RABIF
CRYBB2P1 PSMB6 TM9SF2 TRPC3 NOL10 CGGBP1 PPP1R2 TCP1 NUDT2 DCAKD ATP8A2 STAM2 TAF9B PPIE DNAJC3 TMEM126B COQ3 INCENP GPN1 DDX28 H2AX QTRT2 STAB2 MON1B CAMK2A
CPNE6 GEMIN7 DPAGT1 ZPR1 GAPVD1 RIF1 CHRM4 C2CD2L PSMA2 SIVA1 NXF2 NR2C2 LDHB PHF8 ZNF76 TBC1D13 CST8 MKRN2 BRPF1 CPSF6 GATB ACOT8 NDUFA2 UBE3B DLGAP1
